# CPC006 HT29 6H-BRD-K10705233-40.0

Organism: Homo sapiens
Source: Enrichr library LINCS L1000 Chem Pert
Set type: genes differentially expressed after treatment with a drug or compound
Resource: https://clue.io/

Up-regulated or higher (46):
JUN, PLS3, EDA, EIF1AX, RFPL2, ERLIN1, ASGR2, INTS3, FOXD2, VAV3, RFX1, PTK2B, CMPK1, SSTR3, EIF6, SLC38A6, PLXDC1, TMCO1, ADH5, SIKE1, GM2A, CGGBP1, ARHGAP25, CLCNKB, RNASEH2A,
CDHR1, FBXO9, FAM135A, BLOC1S1, C5, SLC22A1, C2CD5, CASKIN2, SERPINB3, GRID2, TRIM13, CCL25, MAIP1, PLP1, SMC1A, CPNE3, HDC, CREBBP, BRCA2, SORBS3, PLXNA1

Down-regulated or lower (5):
- CLN5 (CLN5 lysosomal BMP synthase)
- DTNA (dystrobrevin alpha)
- HAVCR1 (hepatitis A virus cellular receptor 1)
- PPIB (peptidylprolyl isomerase B)
- PPID (peptidylprolyl isomerase D)
